# cobalt chloride-379

Organism: Homo sapiens
Source: Harmonizome dataset CMAP Signatures of Differentially Expressed Genes for Small Molecules
Set type: small molecule perturbation
Association: gene-small molecule associations by differential expression of gene following small molecule perturbation
Measurement: gene expression by microarray

Increased expression (100):
- ADM (adrenomedullin)
- ADM2 (adrenomedullin 2)
- APOA1 (apolipoprotein A1)
- ASB13 (ankyrin repeat and SOCS box containing 13)
- ATF7IP2 (activating transcription factor 7 interacting protein 2)
- ATP2B1 (ATPase plasma membrane Ca2+ transporting 1)
- AZI2 (5-azacytidine induced 2)
- BBIP1 (BBSome interacting protein 1)
- BNIP3 (BCL2 interacting protein 3)
- C2CD2L (C2CD2 like)
- CACTIN (cactin, spliceosome C complex subunit)
- CBX6 (chromobox 6)
- CCL2 (C-C motif chemokine ligand 2)
- CCNG2 (cyclin G2)
- CEP104 (centrosomal protein 104)
- CLPB (ClpB family mitochondrial disaggregase)
- CORT (cortistatin)
- CPOX (coproporphyrinogen oxidase)
- DENND5A (DENN domain containing 5A)
- DHPS (deoxyhypusine synthase)
- DMC1 (DNA meiotic recombinase 1)
- DNAJC3 (DnaJ heat shock protein family (Hsp40) member C3)
- DSG3 (desmoglein 3)
- DUS2 (dihydrouridine synthase 2)
- EFNB3 (ephrin B3)
- EID1 (EP300 interacting inhibitor of differentiation 1)
- FLI1 (Fli-1 proto-oncogene, ETS transcription factor)
- GABRR2 (gamma-aminobutyric acid type A receptor subunit rho2)
- GCAT (glycine C-acetyltransferase)
- HEMK1 (HemK methyltransferase 1, mitochondrial release factors N(5)-glutamine)
- HNRNPA1 (heterogeneous nuclear ribonucleoprotein A1)
- HOXA5 (homeobox A5)
- HPX (hemopexin)
- INSR (insulin receptor)
- IRGQ (immunity related GTPase Q)
- KDM3A (lysine demethylase 3A)
- KIR2DL3 (killer cell immunoglobulin like receptor, two Ig domains and long cytoplasmic tail 3)
- KMT2A (lysine methyltransferase 2A)
- KRIT1 (KRIT1 ankyrin repeat containing)
- LEFTY1 (left-right determination factor 1)
- LLGL1 (LLGL scribble cell polarity complex component 1)
- LUZP1 (leucine zipper protein 1)
- MAML3 (mastermind like transcriptional coactivator 3)
- MASP1 (MBL associated serine protease 1)
- MED4 (mediator complex subunit 4)
- MISP (mitotic spindle positioning)
- MKRN1 (makorin ring finger protein 1)
- MOAP1 (modulator of apoptosis 1)
- MT1E (metallothionein 1E)
- MT1H (metallothionein 1H)
- MT1HL1 (metallothionein 1H like 1)
- MT1X (metallothionein 1X)
- NACA4P (NACA family member 4, pseudogene)
- NDRG3 (NDRG family member 3)
- NUP58 (nucleoporin 58)
- NXPH3 (neurexophilin 3)
- PAFAH1B3 (platelet activating factor acetylhydrolase 1b catalytic subunit 3)
- PARD3 (par-3 family cell polarity regulator)
- PIK3C3 (phosphatidylinositol 3-kinase catalytic subunit type 3)
- PIK3IP1 (phosphoinositide-3-kinase interacting protein 1)
- PITPNA (phosphatidylinositol transfer protein alpha)
- PLK4 (polo like kinase 4)
- PLPPR2 (phospholipid phosphatase related 2)
- PPME1 (protein phosphatase methylesterase 1)
- PSG9 (pregnancy specific beta-1-glycoprotein 9)
- PTP4A1 (protein tyrosine phosphatase 4A1)
- PTP4A2 (protein tyrosine phosphatase 4A2)
- R3HCC1 (R3H domain and coiled-coil containing 1)
- RAD51D (RAD51 paralog D)
- RASL10A (RAS like family 10 member A)
- RDH11 (retinol dehydrogenase 11)
- RGS2 (regulator of G protein signaling 2)
- SATB1 (SATB homeobox 1)
- SELPLG (selectin P ligand)
- SGK2 (serum/glucocorticoid regulated kinase 2)
- SGSH (N-sulfoglucosamine sulfohydrolase)
- SKAP2 (src kinase associated phosphoprotein 2)
- SLC2A3 (solute carrier family 2 member 3)
- SLC7A11 (solute carrier family 7 member 11)
- SMG7 (SMG7 nonsense mediated mRNA decay factor)
- SOD2 (superoxide dismutase 2)
- SPP1 (secreted phosphoprotein 1)
- STAM2 (signal transducing adaptor molecule 2)
- TEX13B (testis expressed 13B)
- TGM2 (transglutaminase 2)
- TMEM127 (transmembrane protein 127)
- TMEM209 (transmembrane protein 209)
- TMEM70 (transmembrane protein 70)
- TNK2 (tyrosine kinase non receptor 2)
- TOP3B (DNA topoisomerase III beta)
- TSR3 (TSR3 ribosome maturation factor)
- TSSK2 (testis specific serine kinase 2)
- TUBA4B (tubulin alpha 4b)
- UAP1L1 (UDP-N-acetylglucosamine pyrophosphorylase 1 like 1)
- USF2 (upstream transcription factor 2, c-fos interacting)
- VAC14 (VAC14 component of PIKFYVE complex)
- VGLL4 (vestigial like family member 4)
- ZBTB43 (zinc finger and BTB domain containing 43)
- ZNF609 (zinc finger protein 609)
- ZNF821 (zinc finger protein 821)

Decreased expression (99):
- ABL2 (ABL proto-oncogene 2, non-receptor tyrosine kinase)
- ACP6 (acid phosphatase 6, lysophosphatidic)
- ACVRL1 (activin A receptor like type 1)
- ADA2 (adenosine deaminase 2)
- ADAMTS13 (ADAM metallopeptidase with thrombospondin type 1 motif 13)
- ADAMTS5 (ADAM metallopeptidase with thrombospondin type 1 motif 5)
- AOAH (acyloxyacyl hydrolase)
- APBB1 (amyloid beta precursor protein binding family B member 1)
- APOD (apolipoprotein D)
- ARHGAP10 (Rho GTPase activating protein 10)
- ARHGEF16 (Rho guanine nucleotide exchange factor 16)
- ATOX1 (antioxidant 1 copper chaperone)
- B3GNT3 (UDP-GlcNAc:betaGal beta-1,3-N-acetylglucosaminyltransferase 3)
- BACE2 (beta-secretase 2)
- BATF (basic leucine zipper ATF-like transcription factor)
- BHMT (betaine--homocysteine S-methyltransferase)
- BRAF (B-Raf proto-oncogene, serine/threonine kinase)
- C2 (complement C2)
- CBL (Cbl proto-oncogene)
- CCNP (cyclin P)
- CCR4 (C-C motif chemokine receptor 4)
- CD177 (CD177 molecule)
- CHST1 (carbohydrate sulfotransferase 1)
- CLCF1 (cardiotrophin like cytokine factor 1)
- CLDN9 (claudin 9)
- CLK3 (CDC like kinase 3)
- COX16 (cytochrome c oxidase assembly factor COX16)
- CRISPLD2 (cysteine rich secretory protein LCCL domain containing 2)
- DENND2B (DENN domain containing 2B)
- DENND4C (DENN domain containing 4C)
- DFFB (DNA fragmentation factor subunit beta)
- DMTN (dematin actin binding protein)
- DUSP13B (dual specificity phosphatase 13B)
- ECM1 (extracellular matrix protein 1)
- ELP4 (elongator acetyltransferase complex subunit 4)
- ENO3 (enolase 3)
- ERCC4 (ERCC excision repair 4, endonuclease catalytic subunit)
- ERCC8 (ERCC excision repair 8, CSA ubiquitin ligase complex subunit)
- FCHO1 (FCH and mu domain containing endocytic adaptor 1)
- FSCN3 (fascin actin-bundling protein 3)
- GIPC1 (GIPC PDZ domain containing family member 1)
- GPA33 (glycoprotein A33)
- GPR15 (G protein-coupled receptor 15)
- GRHL2 (grainyhead like transcription factor 2)
- GSTA4 (glutathione S-transferase alpha 4)
- HAND1 (heart and neural crest derivatives expressed 1)
- HBBP1 (hemoglobin subunit beta pseudogene 1)
- HDAC11 (histone deacetylase 11)
- HS3ST2 (heparan sulfate-glucosamine 3-sulfotransferase 2)
- IKZF5 (IKAROS family zinc finger 5)
- IL22 (interleukin 22)
- IMPDH1 (inosine monophosphate dehydrogenase 1)
- INTS9 (integrator complex subunit 9)
- KCNMB2 (potassium calcium-activated channel subfamily M regulatory beta subunit 2)
- KCNS1 (potassium voltage-gated channel modifier subfamily S member 1)
- LINC00574 (long independently transcribed non-coding RNA 574)
- MB (myoglobin)
- MRPL4 (mitochondrial ribosomal protein L4)
- MYBBP1A (MYB binding protein 1a)
- MYL1 (myosin light chain 1)
- N4BP3 (NEDD4 binding protein 3)
- NEO1 (neogenin 1)
- NOL6 (nucleolar protein 6)
- NPAP1 (nuclear pore associated protein 1)
- NTHL1 (nth like DNA glycosylase 1)
- OR7E156P (olfactory receptor family 7 subfamily E member 156 pseudogene)
- PCSK7 (proprotein convertase subtilisin/kexin type 7)
- PELP1 (proline, glutamate and leucine rich protein 1)
- PHKG2 (phosphorylase kinase catalytic subunit gamma 2)
- PICK1 (protein interacting with PRKCA 1)
- PKIG (cAMP-dependent protein kinase inhibitor gamma)
- PLD2 (phospholipase D2)
- PLGRKT (plasminogen receptor with a C-terminal lysine)
- PPOX (protoporphyrinogen oxidase)
- PRKCE (protein kinase C epsilon)
- PRKRIP1 (PRKR interacting protein 1)
- RAMP3 (receptor activity modifying protein 3)
- RFTN1 (raftlin, lipid raft linker 1)
- RLBP1 (retinaldehyde binding protein 1)
- RPS6KC1 (ribosomal protein S6 kinase C1)
- RRS1 (regulator of ribosome synthesis 1)
- RTL10 (retrotransposon Gag like 10)
- SIK1 (salt inducible kinase 1)
- SLC26A10P (solute carrier family 26 member 10, pseudogene)
- SLC8B1 (solute carrier family 8 member B1)
- SOX21 (SRY-box transcription factor 21)
- SPDL1 (spindle apparatus coiled-coil protein 1)
- STAG3L1 (STAG3 cohesin complex component like 1 (pseudogene))
- TAF5L (TATA-box binding protein associated factor 5 like)
- TGFB3 (transforming growth factor beta 3)
- THNSL2 (threonine synthase like 2)
- THRB (thyroid hormone receptor beta)
- TRAPPC12 (trafficking protein particle complex subunit 12)
- TRIM16 (tripartite motif containing 16)
- URGCP (upregulator of cell proliferation)
- VIPR1 (vasoactive intestinal peptide receptor 1)
- ZBTB16 (zinc finger and BTB domain containing 16)
- ZNF550 (zinc finger protein 550)
- ZNF573 (zinc finger protein 573)
